# triamcinolone

Organism: Homo sapiens
Source: DSigDB
Evidence: expression signature from Connectivity Map microarrays

Down in HL60 cells (1):
CCL2

Up in HL60 cells (11):
FKBP5 IL13RA1 AREG CCL20 TMT1A KLF9 IL1R2 FLT3 CD163 TSC22D3 SDC2

Up in MCF7 cells (1):
S100A8

Down in PC3 cells (1):
PLAU

Up in PC3 cells (9):
- PLAT (plasminogen activator, tissue type)
- MT1X (metallothionein 1X)
- RAD23B (RAD23 nucleotide excision repair protein B)
- NNMT (nicotinamide N-methyltransferase)
- EFNB2 (ephrin B2)
- ANGPTL4 (angiopoietin like 4)
- JADE2 (jade family PHD finger 2)
- MT1H (metallothionein 1H)
- DUSP1 (dual specificity phosphatase 1)
